# MYBL2

Organism: Homo sapiens
Source: Harmonizome dataset CM4AI KOLF21J CRISPRi Gene Perturbation Atlas
Set type: gene perturbation
Association: gene-gene perturbation associations by differential expression of gene A following perturbation of gene B
Measurement: gene expression by RNA-seq

v-myb avian myeloblastosis viral oncogene homolog-like 2. The protein encoded by this gene, a member of the MYB family of transcription factor genes, is a nuclear protein involved in cell cycle progression. The encoded protein is phosphorylated by cyclin A/cyclin-dependent kinase 2 during the S-phase of the cell cycle and possesses both activator and repressor activities. It has been shown to activate the cell division cycle 2, cyclin D1, and insulin-like growth factor-binding protein 5 genes. Two transcript variants encoding different isoforms have been found for this gene. [provided by RefSeq, Jul 2013] (NCBI Entrez Gene Database, 4605)

Increased expression (361):
SLC15A1, FASTKD5, AVPI1, NBPF10, MATN3, IFFO2, DNAAF1, LHX8, TFAP2C, PCDHGB7, PUS3, GFRA1, PIWIL2, VDR, PDE10A, PADI4, CASP8, SCN4A, DNAH7, ZNF185, FOSL2, USP35, ZNF563, DYRK3, MYOM1,
CDADC1, IL4I1, C2orf81, TGM2, PDGFRB, DSCAM, NECAB2, DNAI3, ZNF471, N4BP2L1, BCDIN3D, JCAD, ASXL3, SP8, NEBL, CFAP92, ADCK5, TOMM20L, AIFM2, SKIDA1, TMEM175, FCGBP, LIPH, RXFP1, NPR1,
MITF, FUCA1, PTX3, SLC16A13, LRRTM3, RAB9B, C1orf116, SLC26A7, TTC21A, FOXA2, WNT3A, ZNF492, PI15, NINJ2, CCDC33, IDUA, ABI3BP, CRYGB, ZNF157, IL6R, BFSP2, CHD8, DENND6B, REM2, ASNS,
MYL3, NMUR1, HIC1, SLC22A6, TP53INP1, EPHB6, GTPBP1, PLK3, COL8A2, TNC, XKR9, CNN1, HLA-DPB1, EML6, MYCT1, TPPP, C11orf86, RFPL2, BRINP3, SUSD4, CA4, MFSD6, LRRC10B, KCNIP2, MCOLN3,
STAP1, ZNF501, SLC67A1, ELOVL2, DPP7, FMO1, GTF2IRD2, APOBEC3G, NEURL2, RAB36, XKR7, THBS3, AMOT, PRDM6, CNGA4, CNTN6, PNPLA5, TIMD4, PIGQ, SAMD13, HEYL, DUSP8, SMIM47, MARCHF4, GSG1L2,
ZNF723, CHCT1, H2BC3, ERFE, CABCOCO1, CALHM6, PIERCE2, CBARP, RIPOR1, SLC7A14, FKBP4, ZNF527, ALX3, LIN9, BLNK, MPPED1, EPM2AIP1, PCDHA5, FOXD1, RAB4A, CTBS, ATP13A4, DNAI1, CPED1, ERAS,
KLF11, TBX22, ZNF99, P2RY8, PIGO, COL7A1, ENPP5, TNFRSF13C, CCDC17, CLDN6, RBM46, SBSN, ZFP3, CLDN23, SPDYE16, PIWIL3, CCDC121, ZNF25, FLT3LG, ZNF575, MSX1, TMEM236, CIDEB, IDO2, FAM78A,
PRRG3, LRP10, NPAP1, KANK4, HCRT, KCNS1, AQP5, AQP4, FAM50B, PABPC4L, CRYBB3, CRTAC1, LCN2, TIGD6, C3orf18, FAM163A, ZNF548, JSRP1, SCT, MEGF10-DT, F2RL2, RABGGTA, KCNA6, TTLL10, ARL11,
AJAP1, HSPB2, LYSMD4, CMTM2, PLA2G4A, PLA2G4B, MFSD6L, LRRC36, NCR3LG1, SSUH2, NPPA, CCDC158, SEMG1, SH3BGR, HHAT, RFX8, DOCK10, ALDH3B1, TTC9B, ORM2, C4orf36, GLDN, TSPAN13, FAIM2, RIN2,
SERPINB4, KCNA7, AHRR, AOC2, GAS2L2, TM4SF19, ENO3, FUBP1, SYT5, GCNT7, GALNTL6, MYLK4, GPHA2, LYPD1, PCDHGA8, P2RY11, CCDC184, SERPINA5, THBD, KLK10, CHRNA4, LRRC19, MSR1, ABCB1, MAOB,
RBM20, LRRC3, GDPD3, RNF207, CYP4X1, VAV1, SEZ6L, CRELD1, C22orf23, ADRA1D, IFI27, RGPD5, C10orf95, THEM4, KCNH4, REEP4, TOPORS, REEP1, SLC51A, ACADS, TEN1, RDH16, WDR24, WNT5A, FLNC,
TNMD, PXK, EPSTI1, IL32, ANGPTL3, APOA1, DCST2, NATD1, CASR, NFE2, TMIGD3, OR52A1, ZNF488, CMPK2, PANO1, CARNS1, BTBD16, ZNF211, WAS, SGCD, MIXL1, GREB1L, GH1, MT1M, PLCE1,
TRPM5, ALDH1A2, RERGL, CHTF8, SLC24A4, RTEL1, CYGB, CHRM1, ADIRF, NUTM2E, ZNF250, RHOXF1, ZKSCAN3, SLC25A27, PNMA6A, KLHL26, CABYR, SCAP, SQSTM1, ENTREP3, ACAD11, VPS33A, FBXL15, AGFG1, LNX1,
COL26A1, DOC2A, ZC3H3, C11orf68, RRP8, SYMPK, TMEM53, RAB20, ASMTL, RNF180, PSMB3, COTL1, SPOCK3, FMNL2, TOMM5, ZNF217, DTX2, PREX2, CTNND2, DLGAP4, THADA, LGMN, TXN, ING2, DOT1L,
SMO, TNIP2, KIAA0930, MAP4, TMF1, TSHZ2, SLC30A6, UBAC2, ERCC5, GALNT13, UBFD1

Decreased expression (219):
ANAPC4, SPP1, RPA2, GNS, KIF23, GPR143, CCDC8, LITAF, FOXA3, SPATA6L, IKZF2, ZNF736, RCCD1, C6orf141, CDK6, KCNK5, TIMM29, CNTROB, MYT1L, DUSP19, PNMA2, MAN2A2, ZNF823, RIT2, GPAM,
NRN1L, SEMA6C, KLHL27, PLAGL1, PLIN5, SKAP2, SPTBN4, ACCS, APCDD1L, MYO1H, KIF24, ITIH5, DGKI, TWIST2, MCOLN2, ETNK2, ZNF395, DDX52, SAYSD1, GPRC5C, NAGA, LAT2, CD83, PHKG1, C4orf33,
MAN2B2, RASSF1, HROB, SUOX, MFSD1, ABCB10, DLC1, COMMD8, IVNS1ABP, INAFM2, GPN2, DEPDC7, ZNF223, CPXM1, CTSK, RTL6, FAM151B, DISP3, CPN1, STAT4, MYO5B, FKBP7, DPY19L2, SPDYE12, GPKOW,
ZNF420, MCEE, KBTBD11, TLL2, SCML2, NOX4, PLAUR, C12orf60, ZNF583, EFCAB7, KRTDAP, HCN4, CBLN1, TVP23A, SPMIP6, LRRC4C, C4orf46, BRD7, DDRGK1, TBC1D19, EMC9, RAPGEF4, ST6GAL1, ZNF667, COG7,
OXNAD1, FOXJ2, MED6, OBI1, NFYA, SLC35A2, ADAMTSL3, ZNF692, SPEG, ZNF449, SBF1, TEC, SPINK8, POLR3F, TMEM265, ANKMY1, TRAPPC2, ORMDL1, CHMP4A, MARS2, RHBDL2, NPHP4, POGK, YARS1, INTS6,
TUBGCP4, ALG8, TERF2, STAMBP, FKBP5, ADAR, SPTBN1, CPEB4, SMU1, PSME4, FEZ2, ECHDC1, IGSF5, SRGAP3, PPP1R13B, C16orf95, C12orf43, OAZ2, PGD, COMMD7, PCBP2, SCPEP1, EXD2, SRRM2, SFI1,
RGS12, ARFGAP1, POLR2C, TERT, IMMT, BPNT2, C6orf62, SMG9, CCDC102B, TRAF2, AK6, ANKRD36B, GSDMB, CRTC2, IFI27L2, KCTD17, BCORL1, TSPYL2, ERF, RNF208, SPATA20, MORN1, PTK2B, SLC8B1, ADAM15,
PUS10, TMEM268, SPR, BTN2A1, ZP3, ZNF382, PDLIM4, MTHFSD, NPY5R, COL5A1, TK2, NPRL2, IRS4, ZFAT, GALNT4, TMEM129, SCN2A, SLFNL1, DCDC2C, PRIMPOL, TBC1D12, PDE4DIP, CDH18, ZNF280D, ZSCAN25,
HINT3, RAD54L2, S100A16, SRC, ATP6V1C1, AKR1B1, WIZ, SEC24D, NSD3, FIRRM, FAM219B, PTBP3, FLII, HMGN5, PTPN23, TYK2, TGFB1, ZNF410, RICTOR
